Organism: Homo sapiens
Source: Enrichr library L1000 Kinase and GPCR Perturbations
Set type: genes differentially expressed after knockdown, knockout, mutation or overexpression of the named gene
Resource: https://clue.io/

Up-regulated or higher (300):
AQR, TTC38, PTPN1, SLC28A1, MOSPD1, TREH, TBX1, ZNF426, LMTK2, FUT9, FYCO1, CA5A, WIPI1, MAGEB3, TRIM31, OS9, ZNF34, ACTA2, FGF8, ARPIN, HECA, INPP5K, MANBA, XRCC4, SOS2,
GRM5, MASP2, PIKFYVE, RGR, INE1, TCP11L1, IRGQ, PRLH, TOP3A, PDE7B, ZFTRAF1, CAT, BHLHE41, IL18BP, PPIAL4A, CAV3, ST14, AMHR2, PDX1, SOX18, DNAJC6, HAPLN2, RNASEL, SEL1L, AADAC,
TNFSF18, NCR2, KANK3, NEMP1, RTN2, GIPR, NCOA3, LHFPL6, SLC26A1, CD226, LTN1, EML1, GRIN2D, PDE4DIP, EXTL1, LOC100131510, TYW2, KHDC1L, PSEN2, CDK5R2, MILR1, ZNF227, MAP1A, PLCL2, ITGA9,
SLC52A1, FSCN2, CUX2, ADRA2B, TEX41, THAP3, TACR1, CXXC4, HYDIN, MSR1, KIF25-AS1, CEP135, PDGFA, TNFSF11, POLRMT, ZNF221, H2BC15, NR5A1, MED14, SLCO1A2, PRKCQ, ZNF778, IRAK4, TYW1, CUL9,
C22orf31, APC2, LOC440792, MSH4, LIMD2, EPO, RAX, SEMA6B, GALR2, HYAL4, MIR622, TPM2, RAMP2, WIZ, LYZL6, ECEL1, SLC24A1, LOC220077, CBARP, PLAAT1, CCR1, PHEX, NEURL1, RFX1, DOHH,
ARSL, MAP2K7, ADORA3, IKZF2, RASGRP2, GNB5, GNB1L, MYH13, KLK14, ZNF440, ZPR1P1, BSPRY, NCAPH2, ST3GAL4, LZTFL1, RALGAPB, KLRD1, CLOCK, TP53BP1, ACAN, SLC35C1, NOVA2, APOBR, SDK2, DAGLA,
SEMA3F, CEACAM6, RAB40A, IFNA2, TAS2R14, FOXD3, ZXDC, CLPX, UFL1, PRDM5, MYL10, TCP10L, KDM4C, CHRNB4, TEX2, SPP2, MKRN7P, WFDC8, INSRR, S1PR2, PPY2P, PAX3, L3MBTL1, TRPM6, SACK1E,
PWP2, DUX4L8, CAPN5, HSD3B2, MYLK3, NRG2, DHX34, MIA2, NPY4R, EDN2, EHD4, P2RX2, SPTBN5, LINC01565, CRACDL, GRM8, LY6G6E, CRYGA, OSER1, CCDC40, TANK, UST, OCLM, ATP2B3, CLIC2,
DGCR6L, SIRT2, EXOSC5, AGAP2, ZMYM1, DHRS9, STAT3, SLC1A5, GAGE1, CFAP46, PRPF8, SSTR3, DGKB, TM4SF5, GVINP1, PRKACB, ATP8B1, GSG1, NMUR1, DCAKD, CDK5RAP1, FBXL8, ZKSCAN5, CLDN14, PRKD1,
SH3TC2, PHKG1, KCNQ2, SUPT7L, PCSK6, AFF2, RAPSN, HTR1B, TRBV10-2, FAM215A, MAPK4, POU3F4, SARS1, YARS1, DLG3, NOCT, LGALS4, TMA16, MED17, DNAJC17, LILRA1, CYTIP, RPE, AAK1, CXCR1,
ELMO3, PPP1R3D, PTPRJ, LRPPRC, SLC7A6, NR2E3, DHX58, IREB2, DKFZP434A062, OR3A2, ZNF205, JAG2, CREBZF, ZNF783, SKA1, RBL2, SOCS2, RALGPS1, ACTL7A, ICAM5, TSKS, STIM1, LRRC32, CNTN2, ARMH3,
SCN9A, EFNB1, STK10, SIGLEC8, IBA57, KCNA6, LOC79999, CCDC85B, DRD2, HS6ST1, LRRC19, TOR1B, MAML3, BCAP29, PRKD2, MAST2, OSBPL2, CELP, TUBB7P, ESR2, DEFA6, WDR33, CNOT8, POU6F2, CPNE6

Down-regulated or lower (300):
AAAS, ACACB, ACKR2, ACRV1, ADO, AKAP8, ALOXE3, AMIGO2, AMPD2, ANKRD40, ANTXR1, ANXA2, ANXA2P3, APEX1, ARHGEF1, ARHGEF5, ARL8B, ARNT, ARRB1, ART1, ATG10, ATP13A3, ATP2B4, ATXN3, BBLN,
BECN1, BMP1, BMPR1B, BRMS1, BTRC, CAMKMT, CAPNS1, CBX7, CCDC22, CCN1, CCN2, CCNB1IP1, CCNI, CCT5, CD1C, CD44, CDC14B, CEBPZ, CENPB, CHST2, CLCF1, CLCN5, CLPTM1, CLSTN3, CMC2,
CNGB3, COTL1, COX4I1, CSF2, CTDNEP1, CTSF, DBN1, DDAH1, DDX23, DDX43, DENND5B, DIAPH1, DIO2, DLK2, DNAJC12, DNAJC22, DNASE2B, DOK1, DPH5, DPP3, DRAM1, DUSP3, DYNC1LI2, EBLN2, EEF1G,
EMC8, ENO1, ENTREP3, EPHA2, ERG28, EWSR1, EXOG, EXOSC2, EYA3, FAABTP, FAAP100, FAM114A2, FAM66D, FEV, FGF18, FLJ42627, FOCAD, FUZ, GABRG3, GAL3ST1, GNAI3, GNAS, GPATCH4, GRB14, GSPT1,
GSTM2, GTF2A2, H3-4, HAGH, HAUS5, HGSNAT, HIVEP3, HLA-DRB6, HMGB1, HOXC11, HSF2, IDH3B, IL6R, INTS5, INTS6, IST1, ITFG1, JRK, KAZN, KCNQ3, KDM1A, KHDRBS1, KIAA0485, KIF5A, KRR1,
KRT2, LAMA5, LARP1, LCE2B, LCT, LINC00260, LINC00312, LOC440434, LORICRIN, M6PR, MAGI1, MALT1, MARCHF5, MED9, MFSD1, MGAT5, MKS1, MNX1, MOSPD3, MRPS18C, MTMR1, MTMR4, MTMR6, MUS81, NCAPH,
NDUFA7, NDUFA9, NELFE, NHEJ1, NIN, NISCH, NLRP1, NLRX1, NME6, NOP14-AS1, NPR2, NPY5R, NSL1, NUP153, NUSAP1, NXN, OCM2, ONECUT2, OR12D2, OR2S2, OR52A1, P3H3, PA2G4, PABPN1, PAK2,
PAWR, PCBP3, PELO, PEMT, PFDN1, PGRMC1, PHF1, PHF2, PIAS3, PICALM, PKMYT1, PLA2G3, PLEKHM1, PMPCB, PNPLA3, POGLUT2, POLR3F, POMT2, PPP1R11, PPP1R12A, PPP1R2, PPP2R5D, PRAF2, PRC1, PRIM1,
PRPF39, PRPH, PRRC1, PRSS21, PSMB6, PSMC1, PSMC4, PSMD1, PSMD6, PTCD1, PXDC1, RAB28, RABGGTA, RABL3, RAMP1, RAN, RAPGEFL1, RBM23, REEP2, RFPL3, RHOC, RHOF, RNF146, RNF208, RNF5,
RPL13A, RPL32, RPL6, RPL9, RPLP2, RPS13, RPS29, RPS4X, RRP15, RUFY2, SCGB1D2, SCIN, SEMA4F, SENP3, SIRT6, SLC35F6, SLC49A3, SLC5A4, SMARCC1, SMARCD1, SMIM14, SNRPB2, SNX3, SRP72, SRPK1,
STUM, SULT4A1, SYNGR1, TAPBPL, TASOR2, TBK1, TEX30, TFB1M, THTPA, TIAM1, TINF2, TLCD3A, TMEM121, TMEM185B, TNKS, TNS2, TPRKB, TRAK2, TSPAN2, TUBA1A, TXNL4A, TYRP1, UBE4B, ULBP1, URGCP,
UROD, USP21, USP3, USP49, VCPKMT, VDAC1, VEZT, VGLL3, VIM, VPREB1, VPS41, WDR4, WDR83OS, WRNIP1, WTAP, ZBTB20, ZBTB39, ZKSCAN7, ZNF208, ZNF257, ZNF506, ZSCAN16, ZSWIM1, ZWINT, ZYX

Gene set: OPN4 knockdown 96h HA1E
